Organism: Homo sapiens
Source: Enrichr library LINCS L1000 Chem Pert
Set type: genes differentially expressed after treatment with a drug or compound
Resource: https://clue.io/

Up-regulated or higher (77):
- HMGB3 (high mobility group box 3)
- HSD17B11 (hydroxysteroid 17-beta dehydrogenase 11)
- PBXIP1 (PBX homeobox interacting protein 1)
- ADH1B (alcohol dehydrogenase 1B (class I), beta polypeptide)
- CIAO3 (cytosolic iron-sulfur assembly component 3)
- CNN3 (calponin 3)
- SPRED2 (sprouty related EVH1 domain containing 2)
- FABP4 (fatty acid binding protein 4)
- SYNE3 (spectrin repeat containing nuclear envelope family member 3)
- KLF10 (KLF transcription factor 10)
- FHL1 (four and a half LIM domains 1)
- ID3 (inhibitor of DNA binding 3)
- SOX4 (SRY-box transcription factor 4)
- N4BP2L1 (NEDD4 binding protein 2 like 1)
- CHRDL1 (chordin like 1)
- TMSB15A (thymosin beta 15A)
- TGIF1 (TGFB induced factor homeobox 1)
- COL5A2 (collagen type V alpha 2 chain)
- MAFF (MAF bZIP transcription factor F)
- SQOR (sulfide quinone oxidoreductase)
- PRKAR2B (protein kinase cAMP-dependent type II regulatory subunit beta)
- CHI3L1 (chitinase 3 like 1)
- FBLN1 (fibulin 1)
- DUSP6 (dual specificity phosphatase 6)
- CREBL2 (cAMP responsive element binding protein like 2)
- A2M (alpha-2-macroglobulin)
- CDK14 (cyclin dependent kinase 14)
- SH3BGRL (SH3 domain binding glutamate rich protein like)
- RGCC (regulator of cell cycle)
- ARID5B (AT-rich interaction domain 5B)
- CCND1 (cyclin D1)
- CD55 (CD55 molecule (Cromer blood group))
- GJA1 (gap junction protein alpha 1)
- NNMT (nicotinamide N-methyltransferase)
- GSAP (gamma-secretase activating protein)
- NMT2 (N-myristoyltransferase 2)
- CTSK (cathepsin K)
- SULF1 (sulfatase 1)
- TFF1 (trefoil factor 1)
- ADIPOQ (adiponectin, C1Q and collagen domain containing)
- CDKN1B (cyclin dependent kinase inhibitor 1B)
- TIMP3 (TIMP metallopeptidase inhibitor 3)
- SFRP4 (secreted frizzled related protein 4)
- TNFRSF1A (TNF receptor superfamily member 1A)
- CDH11 (cadherin 11)
- IRS2 (insulin receptor substrate 2)
- ADGRG6 (adhesion G protein-coupled receptor G6)
- RAPGEF2 (Rap guanine nucleotide exchange factor 2)
- EDN1 (endothelin 1)
- GDPD5 (glycerophosphodiester phosphodiesterase domain containing 5)
- MMP2 (matrix metallopeptidase 2)
- LPL (lipoprotein lipase)
- APOD (apolipoprotein D)
- JCHAIN (joining chain of multimeric IgA and IgM)
- DEPP1 (DEPP autophagy regulator 1)
- EAPP (E2F associated phosphoprotein)
- CEP68 (centrosomal protein 68)
- GPX3 (glutathione peroxidase 3)
- SPON1 (spondin 1)
- PLIN1 (perilipin 1)
- SERPINB5 (serpin family B member 5)
- ITGB5 (integrin subunit beta 5)
- AKR1C3 (aldo-keto reductase family 1 member C3)
- ETV1 (ETS variant transcription factor 1)
- ALDH3A2 (aldehyde dehydrogenase 3 family member A2)
- RAB13 (RAB13, member RAS oncogene family)
- TCEAL9 (transcription elongation factor A like 9)
- ANGPTL2 (angiopoietin like 2)
- ZNF22 (zinc finger protein 22)
- BCL11A (BCL11 transcription factor A)
- LCK (LCK proto-oncogene, Src family tyrosine kinase)
- PCK1 (phosphoenolpyruvate carboxykinase 1)
- DAB2 (DAB adaptor protein 2)
- MNDA (myeloid cell nuclear differentiation antigen)
- SORBS1 (sorbin and SH3 domain containing 1)
- SPTSSA (serine palmitoyltransferase small subunit A)
- NEDD9 (neural precursor cell expressed, developmentally down-regulated 9)

Down-regulated or lower (54):
- ADGRG1 (adhesion G protein-coupled receptor G1)
- AK4 (adenylate kinase 4)
- BNIP3 (BCL2 interacting protein 3)
- BST2 (bone marrow stromal cell antigen 2)
- CLU (clusterin)
- COL9A3 (collagen type IX alpha 3 chain)
- CTSC (cathepsin C)
- CXCL8 (C-X-C motif chemokine ligand 8)
- DDIT4 (DNA damage inducible transcript 4)
- DHRS2 (dehydrogenase/reductase 2)
- ERAP2 (endoplasmic reticulum aminopeptidase 2)
- FAM162A (family with sequence similarity 162 member A)
- GOLGA8A (golgin A8 family member A)
- GOLGA8B (golgin A8 family member B)
- GRB10 (growth factor receptor bound protein 10)
- GTPBP8 (GTP binding protein 8)
- HOMER1 (homer scaffold protein 1)
- HOMER2 (homer scaffold protein 2)
- HSPA5 (heat shock protein family A (Hsp70) member 5)
- IARS2 (isoleucyl-tRNA synthetase 2, mitochondrial)
- IGF2BP3 (insulin like growth factor 2 mRNA binding protein 3)
- IGFBP3 (insulin like growth factor binding protein 3)
- INSIG1 (insulin induced gene 1)
- ITM2A (integral membrane protein 2A)
- KCNJ16 (potassium inwardly rectifying channel subfamily J member 16)
- LAMP5 (lysosome associated membrane protein 5)
- MAGEA12 (MAGE family member A12)
- MAGEA3 (MAGE family member A3)
- MAGEA6 (MAGE family member A6)
- NFKBIA (NFKB inhibitor alpha)
- P4HA2 (prolyl 4-hydroxylase subunit alpha 2)
- PAX8 (paired box 8)
- PHLDA1 (pleckstrin homology like domain family A member 1)
- PLOD2 (procollagen-lysine,2-oxoglutarate 5-dioxygenase 2)
- PPIF (peptidylprolyl isomerase F)
- PRKCH (protein kinase C eta)
- PSMD11 (proteasome 26S subunit, non-ATPase 11)
- QPRT (quinolinate phosphoribosyltransferase)
- RBP1 (retinol binding protein 1)
- SDC4 (syndecan 4)
- SFRP1 (secreted frizzled related protein 1)
- SLC39A14 (solute carrier family 39 member 14)
- SLC3A1 (solute carrier family 3 member 1)
- SLC7A5 (solute carrier family 7 member 5)
- SORBS3 (sorbin and SH3 domain containing 3)
- SPAG4 (sperm associated antigen 4)
- STC1 (stanniocalcin 1)
- TACSTD2 (tumor associated calcium signal transducer 2)
- TFRC (transferrin receptor)
- TNFAIP3 (TNF alpha induced protein 3)
- UGT2B28 (UDP glucuronosyltransferase family 2 member B28)
- VAV3 (vav guanine nucleotide exchange factor 3)
- VDAC1 (voltage dependent anion channel 1)
- WNT5A (Wnt family member 5A)

Set: LJP006 HA1E 24H-GDC-0941-0.37
